Organism: Homo sapiens
Source: Harmonizome dataset Tahoe Therapeutics Tahoe 100M Perturbation Atlas
Set type: drug perturbation
Association: gene-drug perturbation associations by differential expression of gene following drug perturbation
Measurement: gene expression by RNA-seq

Increased expression (100):
- HSP90B1 (heat shock protein 90 beta family member 1)
- HSPA5 (heat shock protein family A (Hsp70) member 5)
- PTMA (prothymosin alpha)
- ITPR2 (inositol 1,4,5-trisphosphate receptor type 2)
- TRIO (trio Rho guanine nucleotide exchange factor)
- CANX (calnexin)
- ENO1 (enolase 1)
- GBE1 (1,4-alpha-glucan branching enzyme 1)
- EEF2 (eukaryotic translation elongation factor 2)
- GOLGA4 (golgin A4)
- NPM1 (nucleophosmin 1)
- NAMPT (nicotinamide phosphoribosyltransferase)
- MBNL2 (muscleblind like splicing regulator 2)
- HELZ (helicase with zinc finger)
- DST (dystonin)
- MYOF (myoferlin)
- PGK1 (phosphoglycerate kinase 1)
- TENM3 (teneurin transmembrane protein 3)
- LIMCH1 (LIM and calponin homology domains 1)
- HNRNPC (heterogeneous nuclear ribonucleoprotein C)
- LRBA (LPS responsive beige-like anchor protein)
- MED13 (mediator complex subunit 13)
- SPAG9 (sperm associated antigen 9)
- RPS3 (ribosomal protein S3)
- RAD51B (RAD51 paralog B)
- RABGAP1L (RAB GTPase activating protein 1 like)
- GAPDH (glyceraldehyde-3-phosphate dehydrogenase)
- FAT1 (FAT atypical cadherin 1)
- GFPT1 (glutamine--fructose-6-phosphate transaminase 1)
- CSDE1 (cold shock domain containing E1)
- SLIT2 (slit guidance ligand 2)
- PRRC2C (proline rich coiled-coil 2C)
- SYNCRIP (synaptotagmin binding cytoplasmic RNA interacting protein)
- PDLIM5 (PDZ and LIM domain 5)
- PTK2 (protein tyrosine kinase 2)
- ANXA1 (annexin A1)
- PABPC1 (poly(A) binding protein cytoplasmic 1)
- XPO1 (exportin 1)
- SCD (stearoyl-CoA desaturase)
- EPS8 (EGFR pathway substrate 8, signaling adaptor)
- LUC7L3 (LUC7 like 3 pre-mRNA splicing factor)
- ATRX (ATRX chromatin remodeler)
- KMT2C (lysine methyltransferase 2C)
- AGTPBP1 (ATP/GTP binding carboxypeptidase 1)
- ZNF292 (zinc finger protein 292)
- DNAJC3 (DnaJ heat shock protein family (Hsp40) member C3)
- MYO10 (myosin X)
- PAN3 (poly(A) specific ribonuclease subunit PAN3)
- COG5 (component of oligomeric golgi complex 5)
- COL5A2 (collagen type V alpha 2 chain)
- TM9SF3 (transmembrane 9 superfamily member 3)
- TXNRD1 (thioredoxin reductase 1)
- YWHAZ (tyrosine 3-monooxygenase/tryptophan 5-monooxygenase activation protein zeta)
- PJA2 (praja ring finger ubiquitin ligase 2)
- RACK1 (receptor for activated C kinase 1)
- PEAK1 (pseudopodium enriched atypical kinase 1)
- NKTR (natural killer cell triggering receptor)
- DNAJC5 (DnaJ heat shock protein family (Hsp40) member C5)
- CLINT1 (clathrin interactor 1)
- JAK1 (Janus kinase 1)
- EEF1A1 (eukaryotic translation elongation factor 1 alpha 1)
- HNRNPU (heterogeneous nuclear ribonucleoprotein U)
- MAP4 (microtubule associated protein 4)
- MYH9 (myosin heavy chain 9)
- WDR43 (WD repeat domain 43)
- THOC2 (THO complex subunit 2)
- NBEA (neurobeachin)
- PDIA4 (protein disulfide isomerase family A member 4)
- NKD1 (NKD inhibitor of Wnt signaling pathway 1)
- EIF4A1 (eukaryotic translation initiation factor 4A1)
- TNS3 (tensin 3)
- CCNL1 (cyclin L1)
- RPL7 (ribosomal protein L7)
- IARS1 (isoleucyl-tRNA synthetase 1)
- DYRK1A (dual specificity tyrosine phosphorylation regulated kinase 1A)
- NFAT5 (nuclear factor of activated T cells 5)
- AKR1C1 (aldo-keto reductase family 1 member C1)
- SUCO (SUN domain containing ossification factor)
- EIF4A2 (eukaryotic translation initiation factor 4A2)
- CLTC (clathrin heavy chain)
- RPL26 (ribosomal protein L26)
- PELI1 (pellino E3 ubiquitin protein ligase 1)
- DYNC1H1 (dynein cytoplasmic 1 heavy chain 1)
- CALR (calreticulin)
- PTGES2 (prostaglandin E synthase 2)
- SLC7A11 (solute carrier family 7 member 11)
- SND1 (staphylococcal nuclease and tudor domain containing 1)
- KDM4C (lysine demethylase 4C)
- RPS4X (ribosomal protein S4 X-linked)
- PIBF1 (progesterone immunomodulatory binding factor 1)
- ATP2B1 (ATPase plasma membrane Ca2+ transporting 1)
- PUM1 (pumilio RNA binding family member 1)
- GPHN (gephyrin)
- PDIA6 (protein disulfide isomerase family A member 6)
- PHF21A (PHD finger protein 21A)
- VCL (vinculin)
- ANKRD28 (ankyrin repeat domain 28)
- ADD3 (adducin 3)
- HNRNPK (heterogeneous nuclear ribonucleoprotein K)
- ZSWIM6 (zinc finger SWIM-type containing 6)

Decreased expression (100):
- IGF2 (insulin like growth factor 2)
- ITGA2 (integrin subunit alpha 2)
- GRB10 (growth factor receptor bound protein 10)
- BACE2 (beta-secretase 2)
- CEMIP (cell migration inducing hyaluronidase 1)
- ATP2C2 (ATPase secretory pathway Ca2+ transporting 2)
- PITPNC1 (phosphatidylinositol transfer protein cytoplasmic 1)
- SEMA3C (semaphorin 3C)
- ERO1A (endoplasmic reticulum oxidoreductase 1 alpha)
- ATOSA (atos homolog A)
- LAMB3 (laminin subunit beta 3)
- S100A9 (S100 calcium binding protein A9)
- MT2A (metallothionein 2A)
- TMSB10 (thymosin beta 10)
- SVIL (supervillin)
- MYO1E (myosin IE)
- FLNB (filamin B)
- TBC1D8 (TBC1 domain family member 8)
- MUC16 (mucin 16, cell surface associated)
- SERPINA1 (serpin family A member 1)
- MACF1 (microtubule actin crosslinking factor 1)
- ZMYND8 (zinc finger MYND-type containing 8)
- AKAP13 (A-kinase anchoring protein 13)
- STC1 (stanniocalcin 1)
- CEACAM5 (CEA cell adhesion molecule 5)
- NT5C2 (5'-nucleotidase, cytosolic II)
- SERPINE1 (serpin family E member 1)
- FNDC3B (fibronectin type III domain containing 3B)
- PARD3 (par-3 family cell polarity regulator)
- PTPN12 (protein tyrosine phosphatase non-receptor type 12)
- ASH1L (ASH1 like histone lysine methyltransferase)
- BAIAP2L1 (BAR/IMD domain containing adaptor protein 2 like 1)
- MAML3 (mastermind like transcriptional coactivator 3)
- ERRFI1 (ERBB receptor feedback inhibitor 1)
- BTG1 (BTG anti-proliferation factor 1)
- MCL1 (MCL1 apoptosis regulator, BCL2 family member)
- FBF1 (Fas binding factor 1)
- CMIP (c-Maf inducing protein)
- ABHD17C (abhydrolase domain containing 17C, depalmitoylase)
- FN1 (fibronectin 1)
- AGO2 (argonaute RISC catalytic component 2)
- KYNU (kynureninase)
- SNX14 (sorting nexin 14)
- SAMD4A (sterile alpha motif domain containing 4A)
- SLC7A2 (solute carrier family 7 member 2)
- ST3GAL1 (ST3 beta-galactoside alpha-2,3-sialyltransferase 1)
- EGR1 (early growth response 1)
- CPEB4 (cytoplasmic polyadenylation element binding protein 4)
- JMJD1C (jumonji domain containing 1C)
- CEACAM6 (CEA cell adhesion molecule 6)
- SMURF1 (SMAD specific E3 ubiquitin protein ligase 1)
- MAP4K4 (mitogen-activated protein kinase kinase kinase kinase 4)
- TM4SF1 (transmembrane 4 L six family member 1)
- ZNF638 (zinc finger protein 638)
- LAMC2 (laminin subunit gamma 2)
- KDM7A (lysine demethylase 7A)
- RAB10 (RAB10, member RAS oncogene family)
- SLMAP (sarcolemma associated protein)
- DOCK4 (dedicator of cytokinesis 4)
- BMAL2 (basic helix-loop-helix ARNT like 2)
- INPP4B (inositol polyphosphate-4-phosphatase type II B)
- F3 (coagulation factor III, tissue factor)
- EZR (ezrin)
- NR3C1 (nuclear receptor subfamily 3 group C member 1)
- SIPA1L3 (signal induced proliferation associated 1 like 3)
- KIF13B (kinesin family member 13B)
- ANTXR2 (ANTXR cell adhesion molecule 2)
- RPL9 (ribosomal protein L9)
- RBM47 (RNA binding motif protein 47)
- CCND1 (cyclin D1)
- FBXO11 (F-box protein 11)
- THSD4 (thrombospondin type 1 domain containing 4)
- PTPRM (protein tyrosine phosphatase receptor type M)
- TCF7L2 (transcription factor 7 like 2)
- ARHGEF4 (Rho guanine nucleotide exchange factor 4)
- DLG1 (discs large MAGUK scaffold protein 1)
- GLIS3 (GLIS family zinc finger 3)
- ERBIN (erbb2 interacting protein)
- RAI14 (retinoic acid induced 14)
- SLC25A37 (solute carrier family 25 member 37)
- ASAP1 (ArfGAP with SH3 domain, ankyrin repeat and PH domain 1)
- S100A11 (S100 calcium binding protein A11)
- CD2AP (CD2 associated protein)
- RIOK3 (RIO kinase 3)
- GPCPD1 (glycerophosphocholine phosphodiesterase 1)
- AKAP12 (A-kinase anchoring protein 12)
- RBMS1 (RNA binding motif single stranded interacting protein 1)
- RPS16 (ribosomal protein S16)
- BZW1 (basic leucine zipper and W2 domains 1)
- ITGB4 (integrin subunit beta 4)
- CRIM1 (cysteine rich transmembrane BMP regulator 1)
- DOCK5 (dedicator of cytokinesis 5)
- PHLDB2 (pleckstrin homology like domain family B member 2)
- SNX9 (sorting nexin 9)
- HSP90AA1 (heat shock protein 90 alpha family class A member 1)
- PLOD2 (procollagen-lysine,2-oxoglutarate 5-dioxygenase 2)
- PARP4 (poly(ADP-ribose) polymerase family member 4)
- TPM4 (tropomyosin 4)
- STRN3 (striatin 3)
- HMGA2 (high mobility group AT-hook 2)

Set: Binimetinib_NCI-H2122
Binimetinib perturbation in NCI-H2122 cell line (Tahoe Therapeutics)
